Set: PBK knockdown 96h HT29
Species: Homo sapiens
Database: Enrichr library L1000 Kinase and GPCR Perturbations
Set type: genes differentially expressed after knockdown, knockout, mutation or overexpression of the named gene
Resource: https://clue.io/

Up-regulated or higher (300):
AAK1, ABCD1, ACADSB, ACKR5, ACTL7A, ADAM18, ADAM22, ADAM30, ADARB1, ADCK2, ADRB3, AFF2, AKAP6, AMBRA1, APBA1, AQR, ARHGAP35, ARHGEF9, ARNT, ASIC3, ATAD5, ATG7, ATP2B2, ATXN2L, ATXN8OS,
AZGP1P1, BAHD1, BMP10, BNIP1, BRME1, BTN2A3P, BTRC, C1orf159, CAB39L, CACNA1E, CBLB, CCDC82, CDADC1, CDK13, CDK7, CDKL2, CDS1, CENPT, CFAP74, CHD9, CHRND, CHRNE, CLCN5, CLN6, CPNE6,
CRYGA, CRYZ, CST8, CTDSPL, CTIF, CUL3, CUL4A, CYP2C8, CYP2U1, DAB1, DDIT4, DISC1, DLG3, DNAJC16, DNM2, DVL3, EDA, EDEM3, EEF1B2, EFR3B, EGOT, EIF4EBP2, ELAC2, ELK1, ELP3,
EMC1, EP300, EPS15L1, ERICH1, EXTL3, EZH1, FAM106A, FASTKD4, FNDC8, FZD9, GATA2, GBX1, GCGR, GFOD2, GIGYF2, GLRX2, GNAT3, GOLGA8G, GP9, GPLD1, GPR21, GRB10, GRIN1, GRIP1, GRM5,
GRPR, GTF2A2, HACL2, HDGFL3, HEATR3, HGH1, HIF3A, HLA-DRA, HNMT, HOMER2, HSD17B10, HTR4, HYAL3, INPP4A, IRF2BP1, JRK, KATNBL1, KCNAB3, KCNC1, KIAA0930, KIF17, KIF5A, KLF15, KMO, KXD1,
LIG3, LINC01565, LINC01963, LOC100507284, LRIT1, LUC7L2, MAGEL2, MAP1A, MASP2, MCPH1, MED14, METTL2B, MIER2, MINK1, MPPED1, MPZ, MS4A5, MTAP, MTCL2, MTHFSD, MTNR1B, MYC, N4BP2L1, NAA80, NCLN,
NCR1, NCR2, NECAB2, NEUROD2, NOS1, NOTCH1, NR6A1, NSD3, NUCLEOLIN, NXPH3, NYX, OAZ3, OR1A2, OR52A1, OSGEPL1, OTOF, P2RX6, PACS1, PCDHB1, PDE6G, PEX14, PEX5L, PGM5, PHF2, PI15,
PIAS1, PIGB, PIN1, PIP5K1C, PLAGL2, PLEKHA8P1, PLEKHG3, PLOD3, POP1, POPDC2, PPP1R10, PPP1R12B, PPP4R2, PRDM11, PRDM14, PRDM2, PRKAR1B, PRMT8, PRPS1L1, PRRC2B, PRRG2, PRUNE1, PSMA2, PTPRJ, QPCTL,
RAB5B, RAPGEFL1, RBFA, RBM12B-AS1, RBM26, RBMXL2, REST, REXO4, RHEB, RNASEL, RPIA, RPL37, RPS29, RPS3, RTF1, S100A4, SBF1, SCCPDH, SCLY, SCRN3, SEL1L, SEMA7A, SETD1B, SLC25A14, SLC35H1,
SLC39A9, SLC49A3, SLC66A1, SLC6A13, SLC8A1, SMYD5, SNX29, SNX7, SORBS1, SPATA6L, SPICE1, SPIDR, SPMAP2, SPTBN2, SPTBN4, SRD5A3, SSX5, ST3GAL2, ST7L, STEEP1, STK10, STK25, SUGP2, SUV39H1, SYDE1,
SYNE2, SYNGR4, SYT12, TACR2, TAF6L, TARDBP, TAT, TBC1D2B, TET3, TEX11, THRA, THRB, TIMM17A, TIMM50, TLX3, TMC7, TNK2, TNKS2, TOMM70, TRAPPC10, TRMO, TSN, UNC5C, URB1, USP2,
UTP25, VPS37A, VPS53, WASL, WNT1, WNT3, ZBED4, ZBP1, ZBTB6, ZFP64, ZFR2, ZMYND8, ZNF208, ZNF236, ZNF3, ZNF335, ZNF337, ZNF37BP, ZNF460, ZNF506, ZNF549, ZNF623, ZNF696, ZNF814, ZSWIM1

Down-regulated or lower (300):
CYP3A43, SOX14, CDC23, CANT1, ATP2B3, FOXE3, RFX3, MTMR10, GSC2, CRYBA1, FGF23, FGF17, RPL21, MKRN7P, IFNA2, KIAA0087, PRDM9, NPY2R, RPS12, RECQL5, LOC100093698, ZNF205-AS1, SEMG2, LOC100130741, SLC4A10,
GLP1R, LOC257152, SLCO1A2, NEU2, OSBPL7, HTR5A, CNDP2, IFNA8, INPP5K, OCM2, FBXW10B, NPAS3, EPHA5, H2AC15, NPDC1, GRN, PPIAL4A, DCAKD, KIR3DX1, FGF5, WNT8B, OR11A1, MNMIP1, ATXN3L, CNTN5,
PBOV1, RPS27, HGC6.3, SPATA31F2P, ZNF197, CHRNA4, ZNF355P, ZNF81, POU3F4, EDDM3A, DUSP21, P2RX3, ELOA2, FAM90A1, OPRM1, LOC100287483, ACOT11, KNL1, PCDHGB6, NCAPH2, SCFD1, USH2A, TIMELESS, TTC21B, GJA9,
IL17A, SPACA1, GYPE, CYSLTR2, NOX3, CERNA1, KCNV2, PSME1, SLC28A2, HTR1D, NFKBIB, DNM1L, ACTG1, ACSL6, CDH20, CRACDL, SEMA3D, RPS10, LPAL2, CHEK1, NAG18, SLC6A2, MTHFR, TRPM1, VCX2,
OR7A10, B4GALT1, LOC644450, LINC00588, NKX2-8, SMAD9, SAGE1, LBX1, PPP4R4, TRPC5, ACTB, H4C13, FSHR, MSH6, RPS24, SLC16A8, HFE, EIF2B1, PIK3R4, DELEC1, RPLP1, IRS4, THOC5, FZR1, FAM13C,
GTPBP10, C22orf31, CDY1, EEF1G, CEP131, IL4, RPL32, DLX6, TLX2, FABP5, DRD3, RNF17, ZNF550, TP53AIP1, FBXO24, ID2B, GIP, MAPK11, NGB, S100A6, PCDHB17P, BMP3, COG4, PDGFB, KIF24,
OR2F2, AMELY, ATG3, KRT36, MAGEB4, FAM66D, DUSP6, DLGAP2, SSTR1, TCL6, UNC93A, ADAMTS8, SPRED2, MIR622, EXOG, CLCA3P, PCDHGA11, TPT1, MTNAP1, RPS18, DLD, TAS2R3, NUDT18, OXA1L, RPA1,
UBC, GDNF, OR2H2, MOGAT2, RPS15, CIRBP, PTPN1, NPPA, HS3ST3B1, WFDC8, LOC51145, KIAA0509, IFNA1, SLC25A30, FGF22, LPGAT1, OR10J1, ADCY1, TRMT9B, NPHP1, NIN, BRF1, PCDHA10, BFSP2, SIGLEC8,
OR7C1, BUD31, PCDHA2, LILRA3, CDKL5, OR3A1, ZFPL1, HES2, LOC646934, CHRNB4, KRT84, ADAM5, RFC1, DONSON, RPS13, SLC6A11, MAGEB3, XYLB, MROH9, IL21R, KIAA0408, ANP32CP, OR3A2, C13ORF41, ADAMTS13,
CHRNB3, TEX12, CHAF1B, VSX1, NOP14-AS1, SPAM1, GABARAPL3, NECTIN1, MYH13, RPS4X, CT62, PPEF2, PCYT1B, CCNA2, HCG4B, HOXD12, ACOXL, TONSL, AKIRIN2-AS1, RPL30, SLC35F2, AFF3, POU1F1, ENTPD2, KIF25-AS1,
GUCA1B, LOC100127886, H2AC4, C14ORF56, RPL23A, ERC2-IT1, INSL6, ADAMTS7, CPLX2, SLC19A4P, HNF1A, FGF8, PDE6C, HLA-DRB4, SPATA31C2, NDUFA2, RPL41, MYO7B, GLRA1, SLC18A3, ZNF280A, ASB4, ESPN, EXOC6B, BPESC1,
RBM34, ABCD2, PCDH11X, RFPL1, TRPC3, CCT8L2, PREX2, FCGR1A, CT55, TAS2R7, SPO11, NR2E3, PRLR, FAM30A, LOC100130354, MAPK8IP1, RRP8, ABO, MSH4, RPLP0, GPX5, SPDEF, GNAS, ACAD10, RPS15A
